CPC005 PC3 6H-amyleine hydrochloride-10.0
Homo sapiens, Enrichr library LINCS L1000 Chem Pert

Set type: genes differentially expressed after treatment with a drug or compound
Resource: https://clue.io/

Up-regulated or higher (26):
- ADRA1A (adrenoceptor alpha 1A)
- APEH (acylaminoacyl-peptide hydrolase)
- ASGR2 (asialoglycoprotein receptor 2)
- ATP2B2 (ATPase plasma membrane Ca2+ transporting 2)
- BNC2 (basonuclin zinc finger protein 2)
- CAPZA2 (capping actin protein of muscle Z-line subunit alpha 2)
- CCDC144A (coiled-coil domain containing 144A)
- CD320 (CD320 molecule)
- CDK1 (cyclin dependent kinase 1)
- DCTN1 (dynactin subunit 1)
- DPF2 (double PHD fingers 2)
- ECPAS (Ecm29 proteasome adaptor and scaffold)
- FERMT2 (FERM domain containing kindlin 2)
- GABRP (gamma-aminobutyric acid type A receptor subunit pi)
- GABRR2 (gamma-aminobutyric acid type A receptor subunit rho2)
- HSPA13 (heat shock protein family A (Hsp70) member 13)
- IL16 (interleukin 16)
- IPPK (inositol-pentakisphosphate 2-kinase)
- ITSN1 (intersectin 1)
- KCNK7 (potassium two pore domain channel subfamily K member 7)
- KIAA0319L (KIAA0319 like)
- NMT1 (N-myristoyltransferase 1)
- PLA2G2E (phospholipase A2 group IIE)
- PLEKHH3 (pleckstrin homology, MyTH4 and FERM domain containing H3)
- TJP3 (tight junction protein 3)
- XPNPEP1 (X-prolyl aminopeptidase 1)

Down-regulated or lower (49):
- FAM120A (family with sequence similarity 120 member A)
- ATP5MJ (ATP synthase membrane subunit j)
- ENPP1 (ectonucleotide pyrophosphatase/phosphodiesterase 1)
- BABAM2 (BRISC and BRCA1 A complex member 2)
- PVR (PVR cell adhesion molecule)
- BBIP1 (BBSome interacting protein 1)
- IGFBP2 (insulin like growth factor binding protein 2)
- METRN (meteorin, glial cell differentiation regulator)
- CACNA1I (calcium voltage-gated channel subunit alpha1 I)
- HUS1 (HUS1 checkpoint clamp component)
- AFF1 (ALF transcription elongation factor 1)
- RNPS1 (RNA binding protein with serine rich domain 1)
- PTPN1 (protein tyrosine phosphatase non-receptor type 1)
- DPM3 (dolichyl-phosphate mannosyltransferase subunit 3, regulatory)
- CD7 (CD7 molecule)
- PPWD1 (peptidylprolyl isomerase domain and WD repeat containing 1)
- MTCL1 (microtubule crosslinking factor 1)
- PDIA6 (protein disulfide isomerase family A member 6)
- HUNK (hormonally up-regulated Neu-associated kinase)
- CNOT4 (CCR4-NOT transcription complex subunit 4)
- OR10J1 (olfactory receptor family 10 subfamily J member 1)
- IFI44L (interferon induced protein 44 like)
- GJA4 (gap junction protein alpha 4)
- DAXX (death domain associated protein)
- COPS7B (COP9 signalosome subunit 7B)
- DNASE2 (deoxyribonuclease 2, lysosomal)
- AGXT (alanine--glyoxylate aminotransferase)
- FKBP14 (FKBP prolyl isomerase 14)
- IL17RC (interleukin 17 receptor C)
- CEP135 (centrosomal protein 135)
- NSUN6 (NOP2/Sun RNA methyltransferase 6)
- NEU2 (neuraminidase 2)
- IGFBP1 (insulin like growth factor binding protein 1)
- UBE3C (ubiquitin protein ligase E3C)
- TOX4 (TOX high mobility group box family member 4)
- PPP1R14B (protein phosphatase 1 regulatory inhibitor subunit 14B)
- CDC14B (cell division cycle 14B)
- ARHGEF18 (Rho/Rac guanine nucleotide exchange factor 18)
- C6orf62 (chromosome 6 open reading frame 62)
- ASS1 (argininosuccinate synthase 1)
- ANO10 (anoctamin 10)
- ABR (ABR activator of RhoGEF and GTPase)
- APOE (apolipoprotein E)
- TANC2 (tetratricopeptide repeat, ankyrin repeat and coiled-coil containing 2)
- PTPRC (protein tyrosine phosphatase receptor type C)
- VIPAS39 (VPS33B interacting protein, apical-basolateral polarity regulator, spe-39 homolog)
- PCLAF (PCNA clamp associated factor)
- RRN3 (RNA polymerase I transcription factor RRN3)
- RTN3 (reticulon 3)
